Gene list: ESPL1
Species: Homo sapiens
Database: Harmonizome dataset CM4AI KOLF21J CRISPRi Gene Perturbation Atlas
Description: extra spindle pole bodies homolog 1 (S. cerevisiae). Stable cohesion between sister chromatids before anaphase and their timely separation during anaphase are critical for chromosome inheritance. In vertebrates, sister chromatid cohesion is released in 2 steps via distinct mechanisms. The first step involves phosphorylation of STAG1 (MIM 604358) or STAG2 (MIM 300826) in the cohesin complex. The second step involves cleavage of the cohesin subunit SCC1 (RAD21; MIM 606462) by ESPL1, or separase, which initiates the final separation of sister chromatids (Sun et al., 2009 [PubMed 19345191]).[supplied by OMIM, Nov 2010] (NCBI Entrez Gene Database, 9700)
Set type: gene perturbation
Association: gene-gene perturbation associations by differential expression of gene A following perturbation of gene B
Measurement: gene expression by RNA-seq

Increased expression (278):
ATG14, GABRA1, GABRA6, FABP4, PBOV1, GPR20, TRIM72, UBE2U, ABCC12, ADAMTSL5, ADAMTSL2, BAAT, BHLHE40, FNDC7, TMPRSS4, WDR64, SMPX, TMEM100, CLSTN2, LRRC53, MTTP, KCNJ4, PAX5, LYVE1, ARHGAP36,
HSD3B7, OLIG2, ZSCAN22, C2orf80, SPNS2, DPYSL4, CYP27B1, FAM181B, ABCA6, EVPL, STEAP4, GAD1, CYP4A22, TTPAL, RAMP1, SGCA, SGCG, ZAP70, CPLX1, GPR183, MROH6, CHL1, DNAAF1, CFAP97, LGR6,
MMP28, MYH3, TAS2R19, MPZ, BMP2, MYO16, RNASE1, VCX3A, KCNAB3, OSTC, OR2AT4, UROC1, ULBP1, LIX1, KCNG2, EDAR, IRF4, TRPA1, F5, IZUMO4, TLR8, ADGRG1, ARHGAP15, ALG10B, S100B,
CCR3, CNGA4, PRR18, C1QL2, PRRT4, ZAN, RNF113B, BHLHA9, PRDM6, OR2A7, DNAI2, BST1, SLC6A3, SLC5A8, CDH6, VASP, GIP, CTRL, KNG1, LRRTM2, NANOS3, NXPH4, MUC1, GPR151, DNAJC5G,
NOTO, FAM153A, CES3, ARHGDIG, SLC22A11, ACR, TSSK3, NDRG1, SIX3, SMTNL1, LURAP1L, PDE6A, NYAP1, CCDC63, TPRX1, S100A14, RSPH10B, XK, ISL2, IL19, CHI3L2, HRCT1, SLC22A24, PROZ, KLK4,
SVOP, SPEF1, CEL, ALDH3B2, CDH10, C16orf78, CXCR4, S100Z, CTAGE4, KLF4, JSRP1, CLXN, SLC32A1, WFDC1, HPX, KCNF1, UQCC4, TMED6, AJM1, MXRA5, HLA-G, DAGLB, KCNA7, ARHGAP40, WNT10B,
SYT15B, ADAM18, CCDC78, EXOC1L, ZNF831, BTG4, BHLHA15, SLA, DRC3, LY6G6D, ZC3H12A, GLB1L2, TEKTIP1, DOCK8, ATP5MGL, DAPL1, SOSTDC1, NOBOX, RAMACL, SLC38A3, IFI35, RIBC1, CABP7, GRK7, TWIST1,
TGM1, FAM114A2, HTR4, ARGFX, ALX1, GRAPL, CLPSL2, FGF17, MMP3, POTEJ, GREB1L, DDX4, DNAJB7, GREM2, WFDC13, R3HDML, DCST1, APOA1, CD226, MYH7, NRGN, LPA, KCNK15, KCNK17, PGM5,
PADI3, ACKR1, YIPF7, ARIH2, PTH1R, CCDC9B, SKAP1, TFAP2A, KCNK4, TSNAXIP1, CLIC2, RAD21L1, RAB40A, TTLL10, DYDC1, COL11A2, GNG8, IFI16, MAPK11, BATF2, NAP1L5, PRSS51, IL12A, MAGEB17, EXTL1,
KY, SPATA32, TMEM236, PLAAT4, MYH2, COL8A2, C1orf167, ADPRHL1, HMGA1, LYAR, PLA2G3, RTL8B, SPECC1, DYNC1I1, SAP30L, PCGF5, RIF1, PP2D1, ITGB4, FANCD2OS, LTBP3, CHCHD4, SELENOI, UBE2S, MAK16,
UACA, LIN9, ENTREP3, EFCAB13, RPS6, SPATA6, PFDN1, KPNA5, UQCRB, PTER, GNPDA1, KLK10, RAB11B, PRKDC, ATG12, WDR83, RAF1, MET, TSLIG3B, TMEM129, ECRG4, ARMCX3, CMAS, ZFYVE28, ADSS2,
TRIR, ABHD17A, RYR1

Decreased expression (110):
H4C13, SPOCD1, TGFB2, PROX1, PRODH, NCCRP1, CRYGS, PARD6G, SPN, RPH3A, MIXL1, PYGM, CDC25B, LY6G5B, MYCN, NPAS2, CCDC142, ANKRD18B, FMC1, OTOG, AHNAK2, PLCZ1, LTV1, C2CD3, ZFP3,
SLC12A1, RANBP2, RPH3AL, C16orf95, ADAMTS7, ALG1L2, RHOF, SPINK1, NOP58, LPAR6, NEK8, SCX, CRYBA4, OTUB2, ATP7B, SAMHD1, PATL2, F11, CBX4, TLL1, HSD11B1, EMILIN3, OMG, NAV2, ANKRD37,
DIS3, ZNF554, APOLD1, ZC3H14, PCMTD2, TMEM59L, CTDSP1, RHOXF1, H2AC21, PIGA, L1CAM, RIPOR1, GNG5, DPYD, TMEM242, KRCC1, HLTF, IKZF2, RFX7, KREMEN2, H3C1, MYO15A, EXOC3L2, SHANK1, PARP12,
MLLT6, CD247, TP53TG5, PTAFR, CACNG4, RBMXL1, EFCAB8, BTBD6, DDX31, ENKD1, TRAF1, CACHD1, ZNF367, GYG1, LINGO2, COG6, ANXA11, ING1, OPTN, HECA, SLC16A12, REC8, DIAPH3, CSE1L, NEK1,
MOSPD1, GRID2, LIN28B, SLC30A10, ACSF2, NOX4, LIN7A, DEPDC5, BPNT1, MTDH
